Organism: Homo sapiens
Source: Harmonizome dataset CM4AI KOLF21J CRISPRi Gene Perturbation Atlas
Set type: gene perturbation
Association: gene-gene perturbation associations by differential expression of gene A following perturbation of gene B
Measurement: gene expression by RNA-seq

Increased expression (251):
TBX20, ZNF662, SIRPB1, OR10A2, C8orf48, PDZD9, OSR2, PAX7, SLC22A13, OLIG3, ASPG, MFAP5, EPS8L3, TXNDC8, RAET1E, ARHGDIB, ZNF285, LURAP1L, FGD2, CHRND, ZNF492, COLEC10, GIP, SCN2B, PRICKLE4,
BRINP2, ADGB, HAS1, BMP5, AIPL1, SPACA5, CLCF1, LHX1, EMCN, CD180, CYSRT1, PODN, NPR3, HIGD1C, TAS2R13, CRYGB, C3orf22, PTGER4, PCDH8, LCN10, KCNE4, KCNE1, OR6A2, FABP12, DPPA3,
MAGED4, S100A1, OR6B1, SPMIP3, AVPR1B, CAPN9, MYH4, HTRA4, STX1A, SPRR2A, TBC1D3L, APOBEC3H, TMPRSS4, RDH8, BDKRB1, UNC93A, TNFRSF11B, CFAP97D2, MAJIN, H2AC1, CHCT1, RNF227, KASH5, GPRASP3, DEPP1,
FYB1, OTOA, GBP4, MYPN, TBX10, ABCA9, C6orf118, AWAT1, CIMIP2B, CALCA, CD48, MAG, CYP2F1, TSGA10IP, TRIM67, NKX2-5, RS1, GSC, MS4A13, KL, SLC22A8, MLANA, NDP, MS4A5, MROH5,
LTB, GPR84, ABHD15, PLB1, CNTFR, HHEX, PLA2G4D, AQP7, CYP2A6, CDHR4, SULT2A1, F2RL3, TPSB2, NPFFR1, CDH10, ERCC2, FIBIN, TNR, LGALS14, ZBP1, NPBWR1, DES, NGB, EBF3, ACRV1,
CCL27, KCNK7, CLIC5, ERICH4, EDN3, ENTPD3, DRD3, GPR61, DND1, SH2D1A, MYLK2, ALDH3A1, TSPAN16, OSR1, GPRC6A, CNR2, ZNF835, PRSS33, NTN5, ITGB3, URAD, MUCL1, LMOD2, VWA7, MS4A7,
ZNF843, KLK4, CFAP47, UTS2R, HLA-DQA2, CFB, CHRFAM7A, ZMYND12, GCM2, TRPM8, C10orf90, ACTR3C, SLITRK6, WFDC10A, CLCNKA, TMIGD2, SLC51B, PSORS1C1, CD80, PRR15L, ABHD1, GALNT9, ANKRD62, ASCL2, OR56B1,
BOLL, ANHX, IRX5, CYP2J2, CEACAM20, C17orf114, TMEM154, NOTCH4, KMO, SLC7A10, BCL7C, NXPH2, LDB1, TRPM2, APOBEC3G, FSBP, SNN, PIM2, C2orf76, SLC19A2, RBMS1, ANXA2, TTYH2, LRRC66, SH3BP2,
TAF6L, ARHGAP9, FGF20, NGFR, CDH12, AFAP1L1, ATP6V1D, ETFBKMT, TUBGCP2, ELF2, MEPCE, TRAF3IP3, ITIH4, ZNF175, NPIPB9, PLK5, EBF4, KCNA5, CFAP61, ZFAND5, IFT52, ATP5PO, VAMP8, SLC15A2, GLRB,
PCDH19, TAFA4, TFDP1, SLC38A10, FOXN2, SCAF11, MGAT4C, ITPR1, TMEM177, TMEM50B, MED19, TAF2, S100A16, ATRN, BICDL2, TRIM26, ICAM3, RFX2, CERS1, CRIM1, ST8SIA5, MFSD6, PTCH1, SNAP47, COPB1,
TSC22D1

Decreased expression (124):
- MROH6 (maestro heat like repeat family member 6)
- GJA4 (gap junction protein alpha 4)
- PCDHA6 (protocadherin alpha 6)
- PRB3 (proline rich protein BstNI subfamily 3)
- OR1F1 (olfactory receptor family 1 subfamily F member 1)
- CCR6 (C-C motif chemokine receptor 6)
- IL11RA (interleukin 11 receptor subunit alpha)
- PKLR (pyruvate kinase L/R)
- GP1BA (glycoprotein Ib platelet subunit alpha)
- EXOC3L2 (exocyst complex component 3 like 2)
- MST1R (macrophage stimulating 1 receptor)
- TXLNB (taxilin beta)
- AKR1C1 (aldo-keto reductase family 1 member C1)
- BRICD5 (BRICHOS domain containing 5)
- C6orf58 (chromosome 6 open reading frame 58)
- CLCN1 (chloride voltage-gated channel 1)
- FAM181B (family with sequence similarity 181 member B)
- SLC22A9 (solute carrier family 22 member 9)
- CLEC19A (C-type lectin domain containing 19A)
- DRICH1 (aspartate rich 1)
- GFRA1 (GDNF family receptor alpha 1)
- CCR9 (C-C motif chemokine receptor 9)
- PSKH2 (protein serine kinase H2)
- CSGALNACT1 (chondroitin sulfate N-acetylgalactosaminyltransferase 1)
- DUSP8 (dual specificity phosphatase 8)
- BGN (biglycan)
- LAMA4 (laminin subunit alpha 4)
- HMGB4 (high mobility group box 4)
- KCNA3 (potassium voltage-gated channel subfamily A member 3)
- JHY (junctional cadherin complex regulator)
- SULT2B1 (sulfotransferase family 2B member 1)
- TSGA13 (testis specific 13)
- CHRNA9 (cholinergic receptor nicotinic alpha 9 subunit)
- COX6A2 (cytochrome c oxidase subunit 6A2)
- CNGA4 (cyclic nucleotide gated channel subunit alpha 4)
- H2BC13 (H2B clustered histone 13)
- TAFA1 (TAFA chemokine like family member 1)
- RAB11FIP4 (RAB11 family interacting protein 4)
- NOL12 (nucleolar protein 12)
- GRIK1 (glutamate ionotropic receptor kainate type subunit 1)
- NDUFB8 (NADH:ubiquinone oxidoreductase subunit B8)
- SATB1 (SATB homeobox 1)
- LMF1 (lipase maturation factor 1)
- MYLK4 (myosin light chain kinase family member 4)
- ACTR8 (actin related protein 8)
- PSMD14 (proteasome 26S subunit, non-ATPase 14)
- ZNF85 (zinc finger protein 85)
- CHN1 (chimerin 1)
- KCTD6 (potassium channel tetramerization domain containing 6)
- PGCKA1 (PDCD10 and GCKIII kinases associated 1)
- INTS1 (integrator complex subunit 1)
- IMPACT (impact RWD domain protein)
- BCKDHA (branched chain keto acid dehydrogenase E1 subunit alpha)
- FGF23 (fibroblast growth factor 23)
- C20orf203 (chromosome 20 open reading frame 203)
- SNX22 (sorting nexin 22)
- MAP6D1 (MAP6 domain containing 1)
- FSCN3 (fascin actin-bundling protein 3)
- LGR5 (leucine rich repeat containing G protein-coupled receptor 5)
- REEP1 (receptor accessory protein 1)
- SREBF2 (sterol regulatory element binding transcription factor 2)
- SPICP3 (Spi-C transcription factor pseudogene 3)
- CCDC174 (coiled-coil domain containing 174)
- NHLH2 (nescient helix-loop-helix 2)
- CMTM1 (CKLF like MARVEL transmembrane domain containing 1)
- SLC4A3 (solute carrier family 4 member 3)
- NXF1 (nuclear RNA export factor 1)
- PHACTR1 (phosphatase and actin regulator 1)
- CHGA (chromogranin A)
- ZCWPW1 (zinc finger CW-type and PWWP domain containing 1)
- NSMCE2 (NSE2 SUMO ligase component of SMC5/6 complex)
- ARRDC4 (arrestin domain containing 4)
- FBLN5 (fibulin 5)
- MTERF4 (mitochondrial transcription termination factor 4)
- SHQ1 (SHQ1, H/ACA ribonucleoprotein assembly factor)
- RPP30 (ribonuclease P/MRP subunit p30)
- LYG1 (lysozyme g1)
- CCK (cholecystokinin)
- CASP2 (caspase 2)
- SNRPF (small nuclear ribonucleoprotein polypeptide F)
- BRD10 (bromodomain containing 10)
- CNTNAP2 (contactin associated protein 2)
- GTF2E1 (general transcription factor IIE subunit 1)
- SUCLA2 (succinate-CoA ligase ADP-forming subunit beta)
- RAB9B (RAB9B, member RAS oncogene family)
- ADGRD2 (adhesion G protein-coupled receptor D2)
- KAT2A (lysine acetyltransferase 2A)
- ITPRID2 (ITPR interacting domain containing 2)
- MTRFR (mitochondrial translation release factor in rescue)
- SKA3 (spindle and kinetochore associated complex subunit 3)
- TPH2 (tryptophan hydroxylase 2)
- CFAP44 (cilia and flagella associated protein 44)
- TET1 (tet methylcytosine dioxygenase 1)
- CHPF (chondroitin polymerizing factor)
- GDAP1L1 (ganglioside induced differentiation associated protein 1 like 1)
- PAOX (polyamine oxidase)
- RGS6 (regulator of G protein signaling 6)
- APOBEC2 (apolipoprotein B mRNA editing enzyme catalytic subunit 2)
- JPH3 (junctophilin 3)
- EML1 (EMAP like 1)
- EDEM3 (ER degradation enhancing alpha-mannosidase like protein 3)
- ACAT2 (acetyl-CoA acetyltransferase 2)
- RPS6KA1 (ribosomal protein S6 kinase A1)
- PEX3 (peroxisomal biogenesis factor 3)
- C6orf136 (chromosome 6 open reading frame 136)
- YWHAB (tyrosine 3-monooxygenase/tryptophan 5-monooxygenase activation protein beta)
- MX2 (MX dynamin like GTPase 2)
- TESK1 (testis associated actin remodelling kinase 1)
- BORCS8 (BLOC-1 related complex subunit 8)
- SNX4 (sorting nexin 4)
- GABBR2 (gamma-aminobutyric acid type B receptor subunit 2)
- FERMT2 (FERM domain containing kindlin 2)
- LRRC4B (leucine rich repeat containing 4B)
- NFAT5 (nuclear factor of activated T cells 5)
- SYTL2 (synaptotagmin like 2)
- SHISA5 (shisa family member 5)
- DECR1 (2,4-dienoyl-CoA reductase 1)
- GRK4 (G protein-coupled receptor kinase 4)
- MTSS1 (MTSS I-BAR domain containing 1)
- TIMM17A (translocase of inner mitochondrial membrane 17A)
- IARS2 (isoleucyl-tRNA synthetase 2, mitochondrial)
- DEXI (Dexi homolog)
- KNTC1 (kinetochore associated 1)
- SPAG7 (sperm associated antigen 7)

Set: AMOT
angiomotin. This gene belongs to the motin family of angiostatin binding proteins characterized by conserved coiled-coil domains and C-terminal PDZ binding motifs. The encoded protein is expressed predominantly in endothelial cells of capillaries as well as larger vessels of the placenta where it may mediate the inhibitory effect of angiostatin on tube formation and the migration of endothelial cells toward growth factors during the formation of new blood vessels. Alternative splicing results in multiple transcript variants encoding different isoforms. [provided by RefSeq, Jul 2008] (NCBI Entrez Gene Database, 154796)
